BRD-K71893034
Homo sapiens, Harmonizome dataset LINCS L1000 CMAP Chemical Perturbation Consensus Signatures

Set type: small molecule perturbation
Association: gene-small molecule associations by differential expression of gene following small molecule perturbation
Measurement: gene expression by L1000 assay

Increased expression (277):
CEP250, CLN6, GAA, CROCC, DNM1, PA2G4, INTS1, CHRNB2, CARM1, PLXND1, KLC2, ZFHX3, GPR137, AMHR2, PRRC2A, PLCG1, DCTN1, CPNE7, ADGRE5, AATF, PRSS22, KMT2A, CAPN10, GALNT2, HK1,
SLC35C1, EVPL, DBNDD1, AP2A2, TRMT2A, GRAP2, CD151, TEX261, SLC26A6, SOX13, TEX28, ASF1B, ESPL1, SBF1, G6PC3, MATN1, CLN3, AEBP1, LRP1, BLMH, LILRB3, GRINA, MPRIP, MFAP2, NINJ1,
SIT1, TSNAXIP1, SNED1, ATG9A, ATIC, PYGB, TMEM132A, PPDPF, SHOX, OPLAH, UNC93B1, GADD45B, DBN1, LIPE, LIMK1, MUC5B, ABCD1, OVOL1, TECR, ACE, TEKT2, VARS1, PAQR6, CKAP5, TGM2,
PCDHA3, DLEC1, POU2F2, ENTPD6, CUX1, PRAF2, FURIN, EHMT2, SLC5A2, XRCC1, HDLBP, ZBTB7B, GPC1, PSMD1, XPO6, TCIRG1, NF2, B3GNT4, BICRA, HMGA1, GPRC5A, NUP188, BLTP2, RNPEPL1, REEP2,
PHKG2, PRR36, FLOT2, LMF2, PTGIR, COL18A1, LARP1, NECTIN2, ITPR3, TRAM2, UCP2, CYB5R3, PMEPA1, MAD1L1, COL11A2, APEH, TMEM222, DTX2, MYO1E, OXT, KIF13B, YIPF3, LSR, ACTN4, LMX1B,
HDAC11, PLEKHM2, CCNP, CAPN3, CD81, PLEKHA6, EIF4G1, TUBG1, CTSD, KHDRBS1, TRAPPC14, EVX1, UBE2S, CELF1, CSK, PRSS53, ATP13A2, SNAPC4, TBC1D22A, SIL1, TOM1, DNAAF8, MCM7, SLC38A7, PLXNA3,
CHST3, FKBP10, NSD1, PPP2R5D, MAP2K2, ELN, MVP, PRSS21, TRABD, EGLN2, NHLH1, EEF1A2, KCNG2, GNAI2, ALDH3B1, AGPAT4, PDCD11, ZMIZ2, ROS1, IL22, ACP2, TIMP2, MAP7D1, PRPF31, MYH7B,
DYRK1B, SNRPA, SLC25A1, VCP, ITPK1, MAPK3, PRSS50, SIDT2, GTF2F1, CYP2D7, STIMATE, CASR, SPAG8, ADGRL1, MXD3, POR, ALG3, MUC4, AAAS, TTLL3, PORCN, PRKD2, NOTCH3, MELTF, ATP13A1,
CACNB3, DNAH3, DGAT1, SSRP1, PADI1, TCOF1, DKKL1, DGKD, SMARCC2, CD1C, ZDHHC24, HSF1, IQCE, IQSEC1, TRRAP, DENND1C, GIT1, SOX21, GDPD5, PPP6R2, BLVRA, CYFIP2, MARK2, ABCB8, ATAD3A,
PTPRU, VEGFB, BGN, CPSF1, ARSA, PRB1, HNF1A, SH3GL1, POLDIP2, TRAF4, TUBB1, ZC3H3, CDC25B, CACNA1F, FUT6, CEP131, SOX4, ZDHHC18, SLC22A7, PCDHGA9, PLPPR2, FBXL6, ZNF446, LPO, TBC1D10B,
FASTKD4, MAP3K10, TMEM161A, ABL1, HIP1, DCTN2, ICOSLG, DNAAF11, SRRT, OTOF, PAK4, DOC2B, KCNQ3, DNAH6, RHOG, PITPNM1, FAM222B, ALMS1, ARHGEF16, ITGB5, LRRC32, MC1R, LMTK2, PASK, TICAM1,
TUBA4B, RAD54L2

Decreased expression (302):
ZNF410, FPGT, SEC22A, SNX16, TRMT13, ZNF23, DNAJB14, G3BP2, MED21, ZNF484, NGDN, NXT2, SMAD5, FAM204A, MARCHF7, LAMTOR3, YRDC, YIPF4, FGF12, ATP8B4, SUB1, GOLT1B, ZNF140, MYNN, SOCS5,
MORF4L1, CUL5, EIF4E, TRIM23, CEP15, CGRRF1, DBR1, HSPA13, UBE2K, ARMC8, AIMP1, RPL23AP7, DCK, DENND4A, ZBED8, TAF1B, MIS12, DENR, CKS1B, NOL11, ZCCHC4, MAK16, BLZF1, ANAPC10, GMNN,
TRAPPC13, ZBTB6, C10orf88, AZI2, TMA16, C1D, HERC3, SUPT7L, STRN3, ATP5MJ, ACTR10, NRAS, TMED7, RPP40, ZNF345, PGGT1B, LIN7C, MGST2, ATF1, TIPRL, ZNF223, RBM12B, DCAF17, STAM2, SPTLC1,
CCDC121, ZNF639, SPRYD7, UBE2D3, TMED2, CENPQ, COPS3, RNGTT, CSRNP3, LYPLA1, ZSCAN9, COMMD8, MTERF3, TVP23B, LRIG2, PUM2, ZNF143, RAN, HAT1, ZNF292, SMC5, SLC16A7, RRP15, KPNA5, MOB4,
BCAP29, BET1, GPALPP1, TMX1, TUBGCP5, FERRY3, THAP1, GPATCH2L, COPS4, BMI1, HIPK3, SELENOF, ZCCHC10, ZNF623, CDC7, NDUFA5, EMC8, AIRIM, CPEB3, ZFX, NIP7, OR2B2, SNX3, ARL1, EDEM3,
THAP10, BCAS2, CTBS, XIAP, SLC39A9, RECQL, RB1CC1, MAGOHB, WDR45B, TFB2M, TMEM11, PCNX4, SLC35A5, GMFB, NDUFAF7, MCFD2, HADHB, PDP1, MED6, METTL18, SRP9, TAS2R16, CDC27, CLDN8, TTC33,
MTHFD2L, HIKESHI, RCHY1, BRIX1, TRAF6, ACTL6A, CTAGE1, SMG1, MRPS28, CPB1, ANKRD46, POLR3F, RLIG1, MRPS22, SLC30A10, TANK, MRPL13, TAF1A, ATF2, AP1AR, KIN, TFAM, ZNF107, TMEM38B, RP2,
ZNF571, NUP54, TEX11, SNRPN, SYCP1, SPATA7, CRBN, ZSCAN31, EXT1, VEZT, PPP4R2, TAF13, BPNT1, THAP9, RAD21, MTRF1, ACTR6, GIN1, EIF1AX, BAG5, SLC15A2, PRPF18, RAP1A, ODR4, HEATR3,
AP4S1, ACSL4, LRRTM4, EXOG, DCTN6, ARHGAP12, GABPA, RAD51AP1, IMPACT, AP4E1, SLC26A4, PRPF38B, PHLPP2, AP5M1, PDCD10, CRIPT, HCFC2, HPRT1, SCAI, SYNJ2BP, MGAT2, PCTP, MAPKAPK5-AS1, TAS2R10, CCNT2,
TCEAL1, MED7, B3GALT2, MORC3, IL1A, SMIM7, SETMAR, MAP4K3, TMEM184C, UBE2W, GPR183, EPPIN, CXCL13, ALKBH1, SNRNP27, C9orf40, CDC40, GPN1, ZNF280D, RBM48, LRRC37A3, PAIP1, VRK1, ZFP37, ACADSB,
GPN3, E2F6, EXOC5, EHHADH, ATRAID, ZNF227, ZNF362, TRAPPC11, STXBP3, MORF4L2, TDG, RET, DTWD1, LY96, LAMTOR5, CRCP, PROX1, MCF2L2, TEFM, IMPA1, RPE, EIF5A2, CYB5R4, TMEM33, SCG5,
LIAS, ATP5PB, MBTPS1, NHLRC2, SCRN3, EXD2, PKN2, BDKRB1, NUDT15, TDRD1, GOLGA5, ZFR, COIL, ZBTB3, TUSC3, ATG14, RNPS1, ZKSCAN8, NECAP1, RWDD3, MAX, TRIAP1, PSMA3, PDCL, ZNF184,
KCTD9, ACTR2
